AURKC
Homo sapiens, CM4AI KOLF21J CRISPRi Gene Perturbation Atlas, Harmonizome

Up-regulated genes (223):
ZNF575, SLC26A1, CPHXL2, RAMP3, CFAP47, HSPB6, GFRA3, GCSAML, TNFRSF9, MAPK11, TTC29, ETFBKMT, RTN4RL1, TMIGD2, MYLK2, GATA4, CPSF4L, CHST5, OR2AT4, SPATA31A1, ALDOB, FUT6, CADPS, IFNA16, SOX18,
DLX3, TGM6, OVOL1, REELD1, HSFX2, USP46, TP63, TMEM79, TACR2, WNT4, GPRC6A, STRC, TLL2, MARK1, GATA6, PGA5, SCNN1G, DGKH, IL9R, RND3, NPC1L1, RSPH10B, RHEX, CNGB3, BTBD19,
CLDN5, RBM24, ALAS2, FCMR, RPL23A, AWAT1, OR3A1, MSX2, RERGL, FGF2, ERLN, SERPINA5, FAM180A, VWA3A, OPRL1, FOSB, TFPT, POU2F3, YY2, C20orf144, LRRK2, MYT1L, C8orf90, CLCNKA, SLC51B,
CKM, NSG2, IFNAR1, VWA5B2, PABPC1L2A, PIGP, SMPD1, ZC3H11D, CSF3R, PFN4, HNRNPA1L3, ZNF182, NAGS, PRSS36, ZNF564, KRT81, GAPDHS, SLC22A16, SHC4, CCDC180, ATP13A5, UPK3A, TMEM213, DCAF12L1, PVRIG,
LGSN, HSPB2, SHISA3, UCN, ALAS1, SSTR3, CFAP57, BARX1, ZNF285, FIMP1, RYR2, ETV7, GLP1R, CCDC190, RPA4, CLIP2, PDP2, RIMBP2, CSRP3, ZBTB5, TEX52, SLC4A9, ART1, PCDHAC1, CYBB,
SF3A1, NOTCH2NLC, SST, IMPG1, XCL1, PRRT2, C6orf118, LAMP3, NOTO, LGALS9, NOP14, PCDHB13, KLK4, CIDEA, ABCG5, LONRF3, ARL9, SPHK1, RAD51AP2, GOLGA6L7, SLITRK3, CERS3, AKAIN1, HGF, MEIG1,
RPRD2, NLRP9, SLC37A2, EBF3, PAQR4, FAM107A, PSME1, KCTD21, USP16, ADAM7, PLXNB2, VMO1, DNAH2, CLDN16, DCTN1, C9orf57, LOC124904542, SCNN1B, CRYBB3, PNLIPRP3, TBKBP1, PTGDR2, MAB21L1, S100A2, SCG2,
G6PC1, MYH3, DOCK10, NPSR1, PCDHA7, FLT3LG, SULT6B1, H2BC10, CD5, IL1B, RXFP2, FRAS1, SPX, FOXC1, ABCB1, CDH5, MAP3K19, DGCR6L, TMEM204, RAD9A, CIMIP3, MROH7, TREH, GPT, KREMEN2,
GALR2, SIGLEC1, GCNT3, ZFAND3, GINS1, CSF1R, TMSB15C, GLYATL1B, TENT5D, LRRC47, CDC20B, LYVE1, GFRAL, CMTM2, GDPD3, TMEM250, NXPH3, PRSS38, TTR, IQCJ, MORN5, MAPK10, ACBD3
